Gene set: AURKB knockdown 96h MCF7
Species: Homo sapiens
Database: Enrichr library L1000 Kinase and GPCR Perturbations
Set type: genes differentially expressed after knockdown, knockout, mutation or overexpression of the named gene
Resource: https://clue.io/

Up-regulated or higher (300):
AAK1 ABHD6 ABL2 ABO ABTB2 ACKR2 ACOT11 ACTL7B ADAMTS8 ADCY9 ADD1 AEN AGTR2 AKAP17A AKAP5 ALDOAP2 ALPI ANKS1B APBA3 AQP6 ARL15 ASCC3 ATPAF2 BAIAP2 BAZ2A
BCORL1 BICRA BIN3-IT1 BLZF1 BMP15 BMPR2 BOK BTBD7 BTN2A3P BTRC BZW2 C13ORF41 CA7 CACNA1E CACNA1G CACNG3 CAMKV CAPN11 CCDC57 CCL27 CD63 CDC40 CDH8 CDIP1 CDK19
CEMP1 CEP104 CES1P1 CFAP74 CLDN11 CLK3 CNOT2 CNOT4 CPSF6 CRYBG2 CSH1 CSHL1 CSNK1D CSNK1G1 CTDP1 CYLC1 CYP2U1 CYP2W1 CYTH2 DAGLA DAPK2 DAPP1 DCAF13 DCUN1D2 DENND6B
DIAPH2-AS1 DKKL1 DOCK6 DOHH DUSP8 EBF2 EDA EFCC1 ELF4 EPB41L4A ERICH1 ERMAP F11R FBXO42 FEM1B FEZF2 FHIP2B FLJ11292 FMO6P GAPDH GFRA2 GH2 GIT2 GMEB2 GNRHR
GOLGA8G GPATCH4 GRIP2 GTF3C1 GUCA2A H2BC11 H3C6 HAB1 HES2 HNF4A HPS1 HTR7 HTT HUNK IFNA6 IFT54 IGHG1 IL36A ING2 IQCE IQSEC2 IQSEC3 IRGQ IRS4 ISG20L2
ITSN1 KANK3 KCNJ4 KCNJ5 KCNQ1 KCNV2 KCTD17 KDM4A KIR3DX1 KLF17P1 KRT12 L3MBTL1 LAD1 LCOR LINC00115 LINC01558 LMTK2 LMX1B LOC100130331 LOC100130741 LOC100507164 LOC441601 LPCAT3 LRRN2 LUZP1
LYPLA2 LYPLA2P1 MAFG MARK4 MDM2 MED25 MEX3D MIER2 MIP MMP24 MPL MRTFA MSI1 MTHFR MTRF1L MUL1 MYH15 MYL9 MYO5A NECTIN1 NELFA NOP14-AS1 NOTCH1 NR4A3 NR5A1
NUDC ONECUT1 OPRK1 OR10H1 OSGIN2 OTOF PABPC1 PCGF3 PCNX2 PCSK7 PDAP1 PDGFB PDPK1 PDX1 PGK2 PHB1 PHF20 PHF24 PHF3 PHF7 PHLDA3 PHLDB1 PI4K2A PIWIL1 PIWIL2
PKD2L2 PKNOX1 PLEKHM2 PLK3 PLOD3 PMFBP1 POU3F1 POU5F1P4 PPCS PRDM14 PRDM16 PRKCE PRSS22 PSG1 PSG2 PSG7 PSG9 PTCH2 PTMA RAB22A RALGDS RAP2B RASSF8 RBM15 RBM34
RBPMS RCVRN REST RGS12 RNF126P1 RNF2 RNF31 RNF6 RNLS RPS28 RREB1 RSRC2 SBNO1 SCN2B SCT SEC63 SETD2 SIRT1 SLC12A4 SLC5A4 SLC75A1 SLC8A2 SLIT3 SMAD5-AS1 SMG7
SMURF1 SNAI1 SNTB2 SOCS7 SPATA31C2 STEEP1 STK4 STRN SYN3 SYNGR1 TAAR5 TACR1 TAS2R7 TBC1D1 TBX1 TBX2 TCL6 TIGAR TLE1 TLE6 TMC7 TMEM212 TMEM40 TNXB TRPM6
TSPY1 TTC22 TTC9 TTLL5 UBC UBE2I UBR4 USP12 UTY VPS11 VPS13C WBP4 WDR4 ZBTB17 ZBTB40 ZCCHC14 ZFP2 ZFY ZIM2 ZNF132 ZNF460 ZNF668 ZNF701 ZNF79 ZXDB

Down-regulated or lower (300):
ABI2, ACTG1, ADAMTS6, ADRA1B, AK2, ALDH1L1, ALDOC, ALG3, ALOX12B, AP4M1, APBB1, ARL3, ARSB, ASIP, ASNSD1, ASXL1, ATAT1, ATF2, ATF6B, ATP1A3, ATP2B3, B3GNT4, B4GALT7, BBS10, BRD7P3,
BUB1, C1orf159, CADM3, CALU, CASP2, CCDC106, CCDC177, CCKAR, CCR4, CDC25C, CDKAL1, CHRNA1, CHRNB3, CLCA3P, CLOCK, COL4A4, COL8A1, COLQ, CRHR1, CTAGE11P, CYP2R1, CYP4A11, CYP4A22, DCAF17, DLD,
DMC1, DRC3, DUS4L, DYRK1A, ECE2, ECSIT, EEF1A1, EEF1B2, EEF1G, EEF2KMT, EFCAB6, EFR3B, EHHADH, EIF2B5, ELK4, ELL, ELP4, ETV3, EWSR1, F2RL3, FAM135A, FANCC, FARS2, FDFT1, FKBP15,
FLJ20712, GART, GCAT, GCFC2, GET1, GFM1, GJA9, GLRB, GP6, GPR135, GPR31, GRIA4, GRIN1, GRIN2D, GSTT2, GUCA1B, GVINP1, HAP1, HAPLN2, HAT1, HAUS5, HCG4B, HDAC6, HEATR3, HLA-DOA,
HMGB1, HNRNPA2B1, HNRNPA3, HRH3, HS3ST3B1, HSF4, HTATSF1, HYDIN, ICE2, IFNA4, IFNA5, IFNW1, IFT56, IMPG2, INCENP, INVS, JAK3, JRK, KCNA1, KRTAP1-3, L2HGDH, LAIR1, LATS1, LIG3, LINS1,
LOC100131532, LOC100287483, LOC730227, LPA, LY6G5C, MAML3, MASP2, MDC1, MECOM, MGC13053, MIF, MIOS, MIR9-1HG, MKKS, MMP27, MOS, MPP3, MRPL20, MRPS16, MRPS18B, MT3, MT4, MTHFD2L, MTHFSD, MTOR,
N4BP2L1, NAGLU, NCBP1, NCKIPSD, NEU3, NHERF4, NPBWR2, NR1I3, NSL1, NUDT7, NUP85, NUP88, OPRM1, OR10H2, OR11A1, OR1F2P, ORC5, OSGEPL1, OTUD7B, PDC, PDHX, PDPR, PEX3, PIGH, PIK3R4,
PKD1L1-AS1, PLA2R1, PLD1, PNMA3, POFUT2, POLR2C, POLR2H, POP4, PPARA, PPIA, PPP3CB, PREX2, PRIM2, PRKAA2, PRR3, PSME3, PTGES3, PURG, PVT1, RARB, RECQL5, RHPN1-AS1, RNF13, ROS1, RPA3,
RPL13, RPL13A, RPL19, RPL21, RPL23A, RPL24, RPL27, RPL3, RPL30, RPL32, RPL39, RPL41, RPL7, RPL7A, RPL8, RPL9, RPLP0, RPS10, RPS14, RPS15, RPS15A, RPS16, RPS18, RPS20, RPS23,
RPS24, RPS27, RPS27A, RPS29, RPS3, RPS3A, RPS4X, RPS6, RPSA, RS1, RSPH14, RUNX1, RXRB, SEC22A, SEC24D, SENP2, SIGLEC7, SIRT5, SLC19A1, SLC1A7, SLC22A13, SLC22A17, SLC25A6, SLC28A2, SLC34A1,
SLC35H1, SLC8A1, SMIM2, SMPD1, SPIDR, SSX7, STIM1, TADA2A, TAF1A, TAF6L, TDRKH, THTPA, TIMM9, TMEM8B, TMEM94, TMLHE, TNK2, TRIM27, TRMT44, TRMT9B, TTC13, TTC31, TUB, U2SURP, ULK4,
URB1, URI1, USH2A, USP49, VPS50, WDR5B, WNT1, ZBTB33, ZCCHC4, ZIC4, ZKSCAN8, ZMYM1, ZNF154, ZNF234, ZNF302, ZNF324B, ZNF343, ZNF391, ZNF480, ZNF549, ZNF613, ZNF696, ZSCAN12, ZSCAN26, ZSWIM1
